Organism: Homo sapiens
Source: Harmonizome dataset CM4AI KOLF21J CRISPRi Gene Perturbation Atlas
Set type: gene perturbation
Association: gene-gene perturbation associations by differential expression of gene A following perturbation of gene B
Measurement: gene expression by RNA-seq

Increased expression (232):
COX6A2, SPINK14, TNC, GUCY1A1, PRTN3, S100A11, MAGED4, ADGRE3, RUFY4, CALHM2, PIWIL3, CERKL, PNPLA1, SLC36A2, AKAP3, GNA15, LMOD2, ADRA1B, THEM6, PDE1B, ABLIM3, PTPRU, TNNI1, TRIM77, PDYN,
CAMP, NTRK1, SRSF2, TPBGL, SIX2, HRH1, HRH4, ZACN, HTR6, KNG1, SYCP2, NOD2, RFX6, PTGS1, NANOS3, ATP1A4, ETV2, DNAAF2, MYL3, GPAT2, FAM9B, KIAA1755, C1GALT1C1L, S100A5, DDR1,
APOA2, SIGLEC7, SSTR5, ASPA, GYPB, ABCG5, NOTUM, PSCA, C8orf74, LHX6, C1orf232, H1-6, STING1, SULT1B1, ST6GALNAC1, SLC2A2, IQCF5, PROZ, ASB5, ASB2, PLAAT4, VEGFD, CBLIF, GNG5B, MUCL3,
CLEC20A, CPHXL, DNAAF6, MEIOSIN, GARIN1A, JAML, KASH5, UGT2B4, ABCA8, SCRT1, CACNA1S, CLIP4, OR56B2, CFAP99, IFIT2, FRMD7, RAET1E, FFAR2, SCRT2, PPIL4, NHLRC1, SLC41A2, OOSP1, VCX3A, TACR2,
EXOC3L1, PIWIL1, SEMA3G, TFEC, TLR4, SLC22A14, TPRX1, ANKRD62, PIH1D2, HHLA2, GCOM1, DVL2, CLEC4C, MAB21L2, CCDC27, ODF4, IFITM5, POF1B, DNAH12, GRIN1, KRT14, KRT15, TBPL2, HTR2A, DUSP26,
SPTBN4, LRRC43, CYS1, CT55, CCL15, GRIN3A, SIAH3, CSF1R, GPC5, TSPAN13, POU4F3, OTP, CASQ2, CLEC18B, RPL18A, C22orf31, LHX9, NTN3, HTR1B, FSHR, PTPN20, CEL, ITGB7, CRYBA1, AKR7A3,
TF, CD200R1, TPPP2, CCDC154, LRRC74B, FGF16, ICAM2, GCM2, ICAM4, C5orf46, ALLC, PRCP, IFNE, ASCL1, CDCP2, HEPACAM, C17orf78, PGM5, UBD, OR6B3, AMPD1, HTR4, PRSS21, HRG, DMTN,
WFDC11, NFE2, IER5L, TMEM52B, R3HDML, LIN9, SFT2D1, PROC, SPINK13, RNASEL, GABRB3, RAB9A, SPAAR, GABRD, IAH1, GPR149, TIA1, LTBP2, TRMO, VAT1L, ACBD4, LDHA, SOX9, MS4A4A, CTDSP1,
PSENEN, GCFC2, TERF2IP, NCBP2, REEP6, DTL, S100A6, CAPN12, LRRC28, WARS2, ANXA5, GARNL3, KCP, SLC49A4, PM20D1, ANKLE2, AMT, COMMD10, ITGB1BP1, UQCRH, KMT5C, EEF1E1, EXTL3, TM9SF1, ZFYVE16,
ETNK1, GABPB2, SF3B6, FIBP, NECTIN1, ELOF1, RIPOR3

Decreased expression (118):
KCNK13, TTC16, ENTPD2, VPREB3, TUFT1, CTF1, TMEM191C, CCL2, MST1R, CHD9, RASAL1, GRHPR, BMP2, ZNF664-RFLNA, DCLRE1C, RBM44, ACRBP, GRM2, PSD2, RAB7A, ARL16, KIAA2012, GPR183, ABCG4, CAPN11,
SCRG1, ACOT1, MICAL3, SIX3, ATP6V0E2, STKLD1, CDH6, HCRTR1, PON1, PCDHB4, SCN4A, PROB1, MYH15, ASB12, SRL, IFT27, RPL23, ANKRD53, CRYBA4, COX8C, SHISA8, TAF7L, ZNF723, SWSAP1, MAP3K12,
TSBP1, KLHL1, INSM1, GNG3, DRC8, PPP1R37, WDR17, MMP3, CHST8, PFN4, PRAM1, SHOX, ACP7, U2AF1L4, GJD3, CASD1, RHOBTB2, BBS9, CCDC13, CRKL, BAMBI, THOC5, TBC1D13, H2BC12, B3GALT4,
TCF12, TRABD2A, ZNF641, KIF5C, CGN, SMG8, GNA14, MAPK4, TC2N, ADAMTS16, WDR47, PHACTR4, RPL10A, PYGB, TCEA1, TCEA2, DDX49, ALKBH6, LATS2, BATF3, DNAH10, H4C2, HDAC4, DDX60L, H1-3,
TRIM38, COPRS, LRCH3, FOCAD, MBD6, ABCB8, ECE1, INTS4, MRTFB, UCHL1, CENPI, CYTH1, ZNF148, DNAJA2, FTCDNL1, MAK, ARHGDIA, H2AC13

Gene list: RIPK2
receptor-interacting serine-threonine kinase 2. This gene encodes a member of the receptor-interacting protein (RIP) family of serine/threonine protein kinases. The encoded protein contains a C-terminal caspase activation and recruitment domain (CARD), and is a component of signaling complexes in both the innate and adaptive immune pathways. It is a potent activator of NF-kappaB and inducer of apoptosis in response to various stimuli. [provided by RefSeq, Jul 2008] (NCBI Entrez Gene Database, 8767)
